A549 ALISERTIB 10UM 72H
Homo sapiens, Enrichr library Sciplex Drug Perturbation Signatures 2025

Set type: genes differentially expressed after treatment with a drug or compound
Resource: https://jaspar.elixir.no/

Up-regulated or higher (499):
AFDN, HIP1, GPRIN3, ARL15, ELMO1, APTX, KDM4B, GLIS3, MYO1B, LPGAT1, DCP1A, JMJD1C, NOP53, ZNF148, FBXO22, RNF217, TFPI, C1D, HPCAL1, KIAA1217, ZNF195, MAP3K2, EBF1, PLPP1, RPL22,
ACER2, RASEF, BNIP3L, CYP20A1, EGFR, BRD10, RNF103-CHMP3, B4GALT1, LPIN2, PHF14, ITFG1, PCSK6, ZFHX3, ESYT2, CDC42BPA, DENND4A, NR3C1, SLC7A5, PSME4, IFT81, GOLM1, PTGS2, BTRC, IL6ST, WNT7B,
PTPN11, INO80D, STAT3, ANK3, RAB10, LRMDA, ZNF518A, SOS1, MDM2, DDHD1, SLC38A9, IGFBP3, CRY1, SIK2, CCSER2, RAPH1, ADNP, DUSP16, CFLAR, PBX1, REV3L, MYCBP2, ARPC2, PTGR1, ABLIM1,
FOXN3, SRSF11, RPRD2, MCTP1, VEZT, ARFGEF1, TNFAIP8, UPF3B, AKT3, IL1R1, MEGF8, CMTM8, PICALM, PSMD5, WDR72, RPS24, FGD6, KIAA0319, PRTG, DOCK5, ATP2A2, GOLGA4, PHACTR2, ZCCHC2, TLK1,
ST3GAL3, ENAH, PSD3, EIF2AK2, AFF4, EVI5, WDFY1, NUFIP2, NINL, SYNE2, CORO1C, NFX1, RPL13A, OSBPL1A, STK33, CLCN7, ATRX, HGSNAT, SRGAP1, ARHGAP5, TPST1, PAPPA, SLX4IP, FAM117B, AMIGO2,
MAST4, RGS17, ANAPC10, MAML2, GABRB3, RPS8, PTPN12, IGFBP4, SEPTIN6, CDPF1, JARID2, ERCC6L2, WDR44, ZMAT4, RBPMS, PTBP3, CP, RANBP17, LITAF, FLVCR1, OSBPL9, ZBTB35, RNF115, ASXL1, PCLO,
KLF6, TRAPPC9, CRIM1, JAK1, DDX52, GALNT10, SH3D19, PTPRM, PCNX2, ASAP1, SMG1, LGALS12, TANK, SHLD2, ST3GAL1, CPPED1, ABCC4, TMEM156, COL4A3, ABR, CPLANE1, SOD2, LHFPL2, SMARCC1, ELL2,
ACBD6, CUX1, ATRN, FBN2, CHLSN, RPS19, SPATA7, RNF43, KEAP1, LIMCH1, ITSN2, COBLL1, DSTN, NAMPT, ATP9B, KANK1, RAI14, PTEN, PAPSS2, BMPR1B, UBE2H, SLC39A11, TUBB6, CHPT1, RCAN3,
DUSP5, ARHGAP42, TTC39B, SH3KBP1, RHOQ, STK39, ABHD2, FAM107B, MATN2, P4HB, NFAT5, ALDH3A1, IMMP2L, BIRC6, DCDC2, TM4SF20, LRIG2, CREM, SPAG9, LRBA, PDK4, SQSTM1, ARHGEF28, NRIP1, SIPA1L1,
RBFOX3, SMURF1, EEF1A2, GCNT2, PSEN1, BTBD10, TNRC6B, VDAC2, CPLX2, PLAUR, RABGAP1L, HDLBP, HSDL2, TNFRSF21, WWC3, MELTF, FRK, SH3RF1, PACS1, EXT1, ZNF592, NR4A3, TSKU, EPB41, EIF4G2,
MRPL13, LGALS3BP, MAP1B, ANKRD11, GALNT15, EPS8, RBMS1, AKIRIN1, SFTPA2, DDB2, SND1, NUMB, MARK4, SNX2, SRPK2, ASXL2, ADAM17, IGF2R, CHKA, EIF3H, SENP6, BICC1, MLLT3, CTTNBP2NL, PRKX,
CTSD, RICTOR, CLASRP, BAG1, DNAH14, FHIT, ZNF33A, BPTF, CRACD, RPL15, CPEB2, KCNT2, PLSCR1, GCLM, ARB2A, RPS27, SOX4, MLPH, RBM20, SMAP2, AK1, DHRS3, PHLPP1, PDE4C, CA12,
CAMK1D, IDH1, SPG21, ITPRIPL2, KLHL5, HKDC1, VPS13D, ARHGAP12, SVIL, TGFBI, XPO1, OGA, RNF111, NPC1, IGF1R, CUL5, EVA1C, AFF1, MAPK8, GFPT1, ZFAND3, SLC35F5, PM20D1, SYTL2, AP1S3,
MSI2, CNTLN, EPB41L4A, MAP3K5, ZFP36L1, YWHAB, UBAP1, TIPARP, PIR, TIMP1, WWP1, MAP7, ZSWIM6, UBE2E1, CYRIB, DNM1L, SEC62, STIM1, RFX3, COL18A1, PRKCI, NEB, BABAM2, MARCKS, TRIO,
KRT19, FAM168B, WIPF1, NDUFS4, RGS20, CHORDC1, PLCB1, TEAD1, PLEKHH2, WDR12, VIM, AKAP12, PABPC1, NBEA, WDR26, PDGFD, H6PD, CEMIP2, IRAK2, CDK12, TFDP2, LIPH, TNFRSF10B, UBTF, PRKCE,
DNAJC16, SLC38A6, GOLGB1, PTPRS, TMOD3, TJP1, PARD3B, DGKI, CTBP2, ARHGAP15, PAFAH1B1, CLIP1, RAB27B, PARVA, PIAS2, FNBP4, FBXO11, TAF1, NDUFS1, PLD5, SAMD12, TMEM131, FTO, YIPF4, ABCD3,
HMGCS1, NTN4, TIMM50, BCL2L1, PPIB, PLCD3, AGFG1, MTA3, GGNBP2, TTBK2, RNF19A, PATJ, RPS3, ZNF704, ABTB3, RB1CC1, ZBTB1, BCAS3, PAIP2, RARRES1, TLE1, TSPAN3, FMNL2, SEPTIN11, SLC17A5,
KYNU, WWC1, ROCK2, SMYD3, LARGE1, MAP3K8, ZDHHC5, ENSA, RMND5A, RND1, RUSC2, SRC, WDFY3, SLC23A1, UGCG, GOLM2, IBTK, EPB41L5, SLC22A3, MAVS, ARID4B, FER, DENND5A, MUC5B, RHPN2,
SEC31A, ERC2, DPP8, TPD52L1, CSTPP1, ABCC1, PDE3A, TTC3, GULP1, PDZD8, MTR, S1PR3, CFH, ZNF331, MBD5, CAPZB, RNF213, DSTYK, SLC20A2, CPEB4, TANC2, RPS6, SAMD4A, ARHGAP26, PRICKLE2,
ETFA, COL4A4, PRAG1, PCGF5, IRS1, CTSL, EFNA5, TMEM165, SDCCAG8, HLCS, CABLES1, OCIAD1, SDHC, TAOK1, MGLL, ANKRD44, THSD4, TGFBRAP1, HIVEP2, ZNF207, SMAD2, GNAQ, TACC2, TSPAN14

Down-regulated or lower (500):
AARS1, ABCC3, ACACA, ACTG1, ACTN1, ACTN4, ACTR3, ADCY8, AFG2A, AFG3L2, AGR2, AGTPBP1, AHI1, AHNAK, AKAP10, AKR1B1, AKR1B10, AKR1C2, AKR1C3, ALDH1A1, ANAPC11, ANKRD27, ANKRD30A, ANLN, ANXA1,
ANXA2, ANXA4, AOPEP, AP2A1, ARHGAP11B, ARHGAP18, ARHGAP24, ARHGAP32, ARID2, ARRB1, ARRDC2, ASPM, ATAD2, ATE1, ATF7IP2, ATG7, ATM, ATP1B1, ATP1B3, B4GALT4, BIRC5, BLTP2, BMERB1, BRCA1, BRCA2,
BRD1, BRI3BP, BRIP1, BSG, BUB1, CACNA1D, CACNA2D1, CADM2, CALR, CAMKMT, CAPRIN1, CCDC88A, CCND1, CCNI, CCNT1, CCT4, CCT7, CD151, CD44, CD99L2, CDC42EP4, CDC50A, CDKAL1, CEBPZ, CENPF,
CENPP, CEP128, CEP290, CEP55, CHCHD3, CHD7, CHRNA5, CKAP4, CKS2, CLASP2, CLTC, CMIP, CMSS1, CNOT10, CNTN1, CNTNAP3B, COG4, COL5A2, COMMD1, COX8A, CSE1L, CSNK2A2, CYB5B, CYP24A1, DCAF7,
DDX42, DHDDS, DIAPH1, DIAPH3, DMXL2, DNA2, DNAJC5, DNMT1, DOCK9, DOP1B, DST, DTL, DUS2, DUSP4, ECD, ECT2, EHBP1, EIF2B3, EIF3E, EIF4G1, EIF5AL1, EIF5B, EML4, EMP2, ENO1,
ENOSF1, EP300, EPHX1, ERRFI1, EXOC4, EXOC6B, FADS2, FAF1, FAF2, FAM133B, FAM13A, FANCA, FANCI, FANCL, FARSB, FAT1, FAU, FBL, FBXO17, FBXW8, FGG, FLNA, FLNB, FN1, FNDC3B,
FOCAD, FOXK2, FOXP1, FRMD3, FUCA2, GANAB, GAPDH, GDI2, GINM1, GLG1, GMDS, GNPAT, GPRC5A, GPS2, GRAMD1B, GRB2, GSK3B, GTF3C2, H1-10, HEATR1, HEATR5A, HECTD1, HELLS, HIF1A, HIF1AN,
HIPK2, HJURP, HM13, HMGA2, HMGB1, HMMR, HNRNPA2B1, HNRNPR, HNRNPU, HNRNPUL1, HSF1, HSP90AA1, HSP90AB1, HSP90B1, HSPA5, HSPD1, ICE2, IGSF11, ILRUN, INTS6, IPO7, IQGAP1, IQGAP2, ITGA3, ITGB1,
JPT1, KANTR, KCNQ5, KDM3B, KIF13A, KIF14, KIF18A, KIF21A, KIF4A, KLHL22, KMT2A, KNL1, KNTC1, KRT18, KRT7, KRT8, KRT81, KTN1, LAMA5, LAPTM4B, LDHA, LDLR, LGR4, LLGL2, LMNA,
LMNB1, LOC112694756, LRIF1, LRP10, LRP6, LUC7L, MACROD2, MAML3, MAP3K21, MAP4K3, MARCHF5, MARK3, MASTL, MCM3, MCM4, MELK, METTL15, METTL16, MKI67, MKLN1, MLF1, MLF2, MORC4, MPHOSPH9, MPZL1,
MRE11, MRPS18B, MUC5AC, MUSK, MYADM, MYBL2, MYO10, MYO19, NAP1L1, NARS2, NASP, NBDY, NCAPD2, NCAPG2, NCKAP5, NCOA3, NDRG3, NDUFA1, NEDD4, NEIL3, NFATC2IP, NFATC3, NMRAL1, NOD1, NPAS2,
NR6A1, NRG1, NRP1, NSD2, NSD3, NSMCE1, NUCKS1, NUMBL, NUP155, NUP214, NUP98, NUSAP1, ODF2, OLA1, OSGIN2, P3H4, PA2G4, PARD3, PARK7, PARPBP, PCDH9, PCDHB16, PCYOX1, PDE4B, PDE4D,
PDE8A, PDIA6, PDLIM5, PDS5B, PDXDC1, PER2, PHGDH, PILRB, PKM, PLA2G4A, PLCB4, PLCE1, PLD3, PLEC, PLEKHA5, PLEKHA6, PLOD1, PLOD2, PLPP2, PMM2, PNISR, POC1B, POLA1, POLE, POLR1A,
POTEF, PPP6R3, PRC1, PRDX1, PRDX4, PRIM2, PRKCA, PRKCSH, PRKD3, PRKDC, PROC, PRPF3, PRPF40A, PRPF8, PRR11, PSMF1, PSPC1, PTGES3, PTMA, PTP4A2, R3HDM2, RAB2A, RAB33B, RAD18, RAD21,
RAD51B, RALGPS2, RAP1B, RBL1, RBM25, RBMX, RC3H1, RCOR1, RECQL, RERE, RGS3, RHOBTB3, RHOT1, RNASE12, RNASE3, RNF216, RNLS, RORA, RPL19, RPL4, RPLP1, RPN2, RPRD1B, RPS15, RPS16,
RPS2, RRBP1, RRM1, RSF1, RTTN, S100A10, S100A6, S100PBP, SACS, SAE1, SCAF11, SCAF8, SCD, SDK2, SEMA3C, SEPTIN9, SERINC3, SERPINE1, SF3B3, SFPQ, SFXN1, SHANK2, SIN3A, SINHCAF, SIPA1L3,
SLA2, SLC12A2, SLC25A2, SLC25A43, SLC2A13, SLC30A5, SLC3A2, SMAD3, SMC4, SMIM14, SMIM44, SMOX, SNRPB, SNRPD2, SNX5, SOX13, SPATS2L, SPPL3, SPTBN1, SQLE, SRBD1, SREK1, SSH2, ST3GAL2, ST6GAL2,
STIP1, STRBP, STX8, STYXL1, SUCLG2, SUMO2, SYNGR2, SYNRG, TAF15, TBC1D4, TBC1D8, TBCD, TBCE, TCOF1, TEX2, TGIF1, TGM2, THRB, THSD7A, TK1, TMBIM6, TMCC1, TMPO, TMSB10, TMTC2,
TNFRSF1A, TNPO1, TOM1L2, TOP2A, TOP6BL, TP53, TPI1, TPM3, TPR, TPX2, TRA2B, TRRAP, TUBA1B, TUBB, TXN2, TXNRD1, U2SURP, UBA6, UBE2K, UNC13A, UNC5D, USP3, USP34, VASP, VCL,
VDAC1, VMP1, VPS45, VPS72, VWA8, WDHD1, WDR20, WDR4, WDR43, WDR62, WIPF2, WWOX, XXYLT1, YARS1, YWHAE, ZC3HAV1, ZCCHC7, ZMYM4, ZNF146, ZNF566, ZNF618, ZNF638, ZNF75D, ZRANB3, ZSWIM7
